Organism: Homo sapiens
Source: CM4AI KOLF21J CRISPRi Gene Perturbation Atlas, Harmonizome

Up-regulated genes (283):
FOSL1, NAPSA, CAMP, CYP4B1, IMPG2, POP4, TEX36, EIF4E, TIGD6, NCCRP1, ARHGDIG, SLC22A6, TMCO2, SCNN1D, MT1M, GNA15, CYP4F12, IL1A, SST, KRTAP5-11, PLPP4, HAX1, ANXA9, NLRP3, TMEM86A,
LAG3, SGMS2, TMEM217, MANEAL, ZFP57, CWC15, RTL5, SLC15A5, TEX29, IRF5, KRT77, SIGLEC5, C1orf146, CASQ1, GSC, PLEKHG7, CKAP4, MUC5B, RNASE4, TSHR, INPP5K, HSD3B7, VPS54, GTF2IRD2B, SLC44A4,
VAV1, CACNA1S, GALNT11, LY6G6C, H4C14, ZNF655, SPMIP3, ADAM2, HNRNPDL, REP15, RASGEF1B, PRRT1B, NFAT5, ANKRD65, GPAT2, APBB1IP, SLC6A20, OR5A1, ANGPTL8, DRD4, LMOD2, AXDND1, ACSL5, PIK3C2G, PCDH19,
FBXO15, ATP6AP1, IDUA, ZNF445, CLDN6, PHRF1, LPA, TLR4, RASA4, GDPD4, SLC52A1, DEUP1, BATF, GRK7, MR1, TMIGD2, HDLBP, C2, RPS3, RPL15, LDHAL6A, SPNS2, TG, UPK2, SMTNL2,
NDUFB6, ITIH2, ASB17, TMEM234, SYNPO, DUSP26, PNMA8C, PSTPIP1, FANCE, KDM2B, RBP4, HES3, CCDC43, SYTL4, R3HDML, THEMIS, TCTA, NRN1L, FBLN7, P2RY11, FBRSL1, NIT2, PCSK7, PDE1B, TEKTIP1,
MEIS1, UBQLNL, SOX21, OR52E5, FAM153A, DOK7, POGLUT3, CXCR6, IDI2, CXCL14, CSTA, EXOC3L1, GRM1, NACC1, AIF1, DSG3, WDR87, TPPP2, NMB, DRICH1, ERP44, RBAK, ST6GALNAC2, RGPD4, TWIST1,
B4GALNT1, PTGDR, DCTN3, TNFSF9, DNAH12, NR5A1, DCAF12, ZAN, HIC1, MDGA1, VIT, ABCG4, HSBP1, ABCB1, SUCLG2, NOTCH2NLR, TTC13, DYDC1, CFH, OC90, NARS2, OR2A14, H4C15, MFAP2, LGALS4,
MYEOV, ZNF793, ZACN, SMPDL3A, ERICH6, NUTM2D, CEACAM16, GOLGA6L10, GBX1, UTS2R, OXT, OLIG1, PANO1, GRHL3, TPBGL, PRH2, ITPRID1, PXT1, SLC23A1, ITIH4, MGAT4D, PM20D1, ACOX2, ADD1, PIP5K1C,
KY, SLC22A13, AMER3, SPMAP1, SERPIND1, SLFN12L, THSD8, CXCL16, CSMD3, XKR3, APOA2, MT1X, PGM1, UBE2O, CLPSL1, NPFFR1, NEU4, ABCA12, CCNA1, DUSP15, NPBWR1, MMP21, PROP1, EFCAB13, SLC14A2,
PABIR1, SIAH3, LAMB3, MACROH2A2, SPINK1, ARHGEF3, VSIG8, P2RX2, ASTL, DND1, RPL32, LONRF3, GJD2, PDYN, CYP26A1, IHO1, OR7G2, FAM43A, LRG1, ZMYND10, MTRF1, ASB5, GLYATL3, VENTX, C1orf141,
ZNF530, ALX1, TRIM73, TPRKB, GDPD1, RAD9B, AOC1, ASB12, CELF3, ADCY9, SP6, TULP1, RASL11A, GREM1, IFT74, CFAP206, ACP7, CARD9, INCA1, FXYD2, HUS1B, TNFRSF19, GPR179, NLRC5, OR56A4,
CIBAR2, LY96, FATE1, HYAL4, PRDM1, CAV2, CHRFAM7A, MAMLD1

Silenced gene: TATDN3
